Gene list: CPD002 MCF7 24H-vigabatrin-10.0
Species: Homo sapiens
Database: Enrichr library LINCS L1000 Chem Pert
Set type: genes differentially expressed after treatment with a drug or compound
Resource: https://clue.io/

Up-regulated or higher (63):
- TANC2 (tetratricopeptide repeat, ankyrin repeat and coiled-coil containing 2)
- PPP1R17 (protein phosphatase 1 regulatory subunit 17)
- POU4F2 (POU class 4 homeobox 2)
- OSBPL7 (oxysterol binding protein like 7)
- ITPR1 (inositol 1,4,5-trisphosphate receptor type 1)
- CD1C (CD1c molecule)
- HYOU1 (hypoxia up-regulated 1)
- GPR135 (G protein-coupled receptor 135)
- OR2J3 (olfactory receptor family 2 subfamily J member 3)
- ZNF821 (zinc finger protein 821)
- HDGFL3 (HDGF like 3)
- CLTB (clathrin light chain B)
- PRKCH (protein kinase C eta)
- RC3H2 (ring finger and CCCH-type domains 2)
- PTMA (prothymosin alpha)
- HNRNPA3 (heterogeneous nuclear ribonucleoprotein A3)
- CDK10 (cyclin dependent kinase 10)
- NPY4R (neuropeptide Y receptor Y4)
- PCMT1 (protein-L-isoaspartate (D-aspartate) O-methyltransferase)
- P2RY13 (purinergic receptor P2Y13)
- ASPN (asporin)
- DBH (dopamine beta-hydroxylase)
- NR4A2 (nuclear receptor subfamily 4 group A member 2)
- IREB2 (iron responsive element binding protein 2)
- TALDO1 (transaldolase 1)
- PIK3R4 (phosphoinositide-3-kinase regulatory subunit 4)
- INO80B (INO80 complex subunit B)
- ECEL1 (endothelin converting enzyme like 1)
- ARF4 (ARF GTPase 4)
- FOXC2 (forkhead box C2)
- CLIP1 (CAP-Gly domain containing linker protein 1)
- NRXN2 (neurexin 2)
- ABCC8 (ATP binding cassette subfamily C member 8)
- CCND1 (cyclin D1)
- PLXNB2 (plexin B2)
- ASB4 (ankyrin repeat and SOCS box containing 4)
- APAF1 (apoptotic peptidase activating factor 1)
- NPRL3 (NPR3 like, GATOR1 complex subunit)
- PCLAF (PCNA clamp associated factor)
- FOXM1 (forkhead box M1)
- NCK1 (NCK adaptor protein 1)
- PAK6 (p21 (RAC1) activated kinase 6)
- ASMTL (acetylserotonin O-methyltransferase like)
- ANGPT2 (angiopoietin 2)
- ZNF83 (zinc finger protein 83)
- ATG3 (autophagy related 3)
- HUS1 (HUS1 checkpoint clamp component)
- MOG (myelin oligodendrocyte glycoprotein)
- INF2 (inverted formin 2)
- CEP76 (centrosomal protein 76)
- CAPNS1 (calpain small subunit 1)
- DUSP26 (dual specificity phosphatase 26)
- PRKCI (protein kinase C iota)
- HGD (homogentisate 1,2-dioxygenase)
- CPSF4 (cleavage and polyadenylation specific factor 4)
- TM4SF1 (transmembrane 4 L six family member 1)
- GPER1 (G protein-coupled estrogen receptor 1)
- ATG12 (autophagy related 12)
- ARL4C (ARF like GTPase 4C)
- CYP2E1 (cytochrome P450 family 2 subfamily E member 1)
- EFNB2 (ephrin B2)
- EXT1 (exostosin glycosyltransferase 1)
- MLEC (malectin)

Down-regulated or lower (29):
HLTF, CD33, SCP2, DOCK6, CASP10, NR0B2, CCL18, ARHGAP35, ELAVL4, NPR2, ELK4, ADCK2, DPYSL3, CMTM6, PYGL, NR0B1, ATF4, C6orf62, C14orf93, HLF, SYNE2, BAHD1, TIMELESS, EXTL1, ACO2,
DSP, CDC14B, CASP2, BHMT2
